Set: CPC004 HA1E 24H-mdl 29951-10.0
Species: Homo sapiens
Database: Enrichr library LINCS L1000 Chem Pert
Set type: genes differentially expressed after treatment with a drug or compound
Resource: https://clue.io/

Up-regulated or higher (35):
ADAMTS13, AHCYL2, ALDH7A1, ATP6V0C, CD4, CHAC1, CXCR4, DTNA, FBXO21, FOXM1, FUBP1, HAVCR1, HUS1, IFNAR1, IGHM, IMPG1, INTS9, ITGA2B, ITGA8, KCNK5, KIF22, KRIT1, LAMB4, LMX1B, PKLR,
PPIA, PPP1R14B, RETREG2, SEC63, SMC3, TAOK2, TJAP1, TLE6, YME1L1, YRDC

Down-regulated or lower (25):
- GOLPH3 (golgi phosphoprotein 3)
- CCDC59 (coiled-coil domain containing 59)
- AKR1C1 (aldo-keto reductase family 1 member C1)
- AKT2 (AKT serine/threonine kinase 2)
- CHRNG (cholinergic receptor nicotinic gamma subunit)
- EPRS1 (glutamyl-prolyl-tRNA synthetase 1)
- BRWD1 (bromodomain and WD repeat domain containing 1)
- BEX4 (brain expressed X-linked 4)
- AKAP9 (A-kinase anchoring protein 9)
- SCRN1 (secernin 1)
- ABCE1 (ATP binding cassette subfamily E member 1)
- ARID1A (AT-rich interaction domain 1A)
- EFCAB11 (EF-hand calcium binding domain 11)
- KDSR (3-ketodihydrosphingosine reductase)
- BEND5 (BEN domain containing 5)
- DNAJC4 (DnaJ heat shock protein family (Hsp40) member C4)
- CACNB1 (calcium voltage-gated channel auxiliary subunit beta 1)
- ATG3 (autophagy related 3)
- ARHGAP35 (Rho GTPase activating protein 35)
- EPAS1 (endothelial PAS domain protein 1)
- RAP1GAP (RAP1 GTPase activating protein)
- ART3 (ADP-ribosyltransferase 3 (inactive))
- DNAJB5 (DnaJ heat shock protein family (Hsp40) member B5)
- G6PC2 (glucose-6-phosphatase catalytic subunit 2)
- NOSIP (nitric oxide synthase interacting protein)
